Organism: Homo sapiens
Source: Enrichr library HDSigDB Human 2021
Set type: gene signatures collected for Huntington's disease research
Resource: https://www.hdinhd.org/

Genes (1845):
AARS1 AASS ABCG4 ABHD10 ABHD14B ABHD16A ABI2 ABT1 ABTB1 ACAA2 ACADL ACADVL ACAT2 ACBD6 ACHE ACP1 ACSL1 ACSL6 ACTA2 ACTC1 ACTG2 ACTN1 ACTN4 ACTR3B ACVR1B
ACVR1C ACVRL1 ADAM17 ADAM22 ADAM9 ADAP1 ADARB2 ADAT1 ADCK1 ADCY3 ADCY5 ADD1 ADD2 ADD3 ADGRB3 ADGRE1 ADGRE4P ADK ADPRH ADSS2 AEN AFDN AFG3L1P AGAP1 AGFG1
AGPAT3 AGTRAP AHSA1 AIF1L AIG1 AKAP1 AKAP13 AKAP7 AKAP8 AKAP8L AKR1B1 ALDH1A3 ALDH3A2 ALDH7A1 ALDOA ALG12 ALG2 ALG8 ALKBH4 AMBP AMFR ANAPC1 ANAPC11 ANAPC7 ANK2
ANK3 ANKRD13A ANKRD34A ANKRD39 ANKRD40 ANKRD63 ANKS1A ANLN ANPEP ANTXR1 AP1M2 AP2A2 APOA2 APOE APP APPL1 APRT ARC ARCN1 ARF5 ARFGAP2 ARFIP2 ARHGAP12 ARHGAP26 ARHGAP31
ARHGAP9 ARHGDIA ARHGDIB ARHGEF2 ARHGEF7 ARL3 ARL6 ARMC1 ARMC6 ARMCX1 ARMCX2 ARPC3 ARPP19 ARRB1 ASB3 ASF1A ASF1B ASIC2 ASNS ASPSCR1 ASRGL1 ASTN1 ATAD3A ATAD3B ATAD3C
ATAT1 ATCAY ATE1 ATF2 ATG12 ATG3 ATL3 ATP1B2 ATP1B3 ATP5F1C ATP5ME ATP5MJ ATP5PD ATP6AP1 ATP6AP2 ATP6V0A1 ATP6V0A4 ATP6V0C ATP6V0D2 ATP6V1A ATP6V1B1 ATP6V1B2 ATPSCKMT AUP1 AVEN
B2M B3GALT4 B3GALT5 B3GLCT B4GALT4 B4GALT5 B4GALT6 B9D1 BAAT BABAM1 BACH1 BAD BAG6 BANF1 BAP1 BBOX1 BCAN BCAS2 BCAT1 BCDIN3D BCKDHB BCL11A BCL2L13 BCL9 BCLAF3
BCO2 BCS1L BEX1 BEX2 BEX4 BHLHE40 BHLHE41 BICC1 BID BIN3 BIRC6 BLOC1S6 BMERB1 BOLA1 BPNT1 BRI3BP BRINP1 BRWD3 BSDC1 BTBD8 BTK BUB1B-PAK6 BUD23 BZW2 C1GALT1C1
C1QA CA1 CA10 CAB39L CACNA2D2 CACNB3 CACNG2 CACNG3 CACNG5 CACNG8 CADM2 CADM4 CALCOCO1 CALCRL CALY CAMK2B CAMK2D CAMKK2 CAMTA2 CAND1 CAPZA2 CAPZB CARHSP1 CASKIN1 CASTOR1
CAV1 CBS CBX1 CBX3 CBX8 CBY1 CCDC134 CCDC167 CCDC187 CCDC51 CCDC66 CCDC71L CCK CCNYL1 CCNYL2 CCNYL3 CCS CCSAP CCT6B CCT7 CCT8 CCZ1 CCZ1B CD14 CD164
CD302 CD320 CD81 CDADC1 CDC20 CDC37L1 CDC42 CDC42BPA CDC42EP1 CDC42EP3 CDC42SE2 CDC45 CDCA7 CDH13 CDH20 CDH22 CDH23 CDH8 CDIPT CDKN2AIP CDR2L CDS2 CDYL2 CEBPZ CELF2
CELSR2 CENPH CENPV CEP112 CEP128 CEP89 CEP97 CERS2 CERS4 CERT1 CFAP184 CFAP36 CFAP45 CFAP97D1 CFH CFL1 CFL2 CGAS CHAF1A CHAF1B CHIC2 CHMP6 CHN2 CHPT1 CHRM2
CHRM3 CHRNB2 CHST1 CHST11 CIAPIN1 CIB1 CILK1 CIRSR CLEC4A CLEC4C CLEC4E CLEC7A CLIP1 CLIP3 CLN5 CLNK CLSTN1 CLTA CMPK1 CMTM6 CMTM7 CNNM2 CNP COA8 COASY
COG6 COMMD1 COMMD10 COMMD5 COMMD9 COMP COPE COPS4 COQ3 COQ8A CORO7 COX17 COX5A COX6A1 COX7B CPLX1 CPT1A CPXM2 CRABP1 CRACDL CRADD CRAT CRK CRLF1 CRMP1
CRYZ CSE1L CSMD3 CSNK1A1 CSNK2A1 CSNK2A3 CSTA CTAGE1 CTAGE15 CTAGE4 CTAGE6 CTAGE8 CTAGE9 CTBP1 CTDSPL2 CTNNBIP1 CTNNBL1 CTNND2 CTSB CTSC CUL3 CUTA CUX1 CX3CL1 CX3CR1
CXCL14 CXXC1 CYB561D2 CYB5R1 CYLD CYP2D6 CYP2D7 CYP39A1 CYP4F11 CYP4F12 CYP4F2 CYP4F3 CYP4X1 CYRIA DAG1 DAPK2 DAZAP1 DAZAP2 DBI DBN1 DBNL DBT DCAF17 DCPH1 DCPS
DCT DCTN1 DCTN3 DCTN4 DCTN5 DCUN1D5 DCX DDB1 DDC DDX1 DEAF1 DESI1 DET1 DGAT2 DGKB DGKE DGKH DGKZ DHCR7 DHRS13 DHRS4 DHRS4L1 DHRS4L2 DIAPH3 DIRAS1
DIRAS2 DLAT DLG1 DLGAP4 DNAAF1 DNAJA1 DNAJA3 DNAJB7 DNAJC6 DNAL1 DNASE1L1 DNM1L DNM2 DNTTIP2 DOC2A DOCK1 DOLPP1 DPF1 DPYSL3 DPYSL4 DPYSL5 DR1 DRAM1 DRC8 DRD1
DRG2 DSCAM DSTN DTWD1 DUSP10 DUSP28 DUSP3 DUT DYNC1I2 DYNLRB2 DYRK1B EBAG9 ECEL1 ECH1 ECI2 EEF1D EFEMP2 EFHD1 EFNB2 EHBP1L1 EHD3 EIF1 EIF2A EIF2AK2 EIF2S1
EIF2S3 EIF2S3B EIF3C EIF3CL EIF3E EIF4A1 EIF4A3 EIF4EBP2 EIF4H EIF5A EIF5AL1 ELF2 ELF3 ELF4 ELMO1 ELMO3 ELMOD1 ELOB ELOVL2 ELOVL6 ELOVL7 ELP1 ELP4 EMC6 EMC9
EMCN ENTPD2 ENTPD3 ENTPD7 EOLA1 EOLA2 EPB41L1 EPB41L3 EPG5 EPHA4 EPHB3 EPM2A EPN3 EPS15 EPS8L2 ERBIN ERC1 ERC2 ERGIC1 ERGIC2 ERN1 ERP29 ERP44 ESD ESRRA
ETHE1 EVI2A EXO5 EXOC1 EXOG EZH1 FAABTP FABP5 FABP5P3 FADS3 FAF2 FAH FAM114A2 FAM120C FAM162A FAM171A2 FAM184A FAM234B FAR1 FASTKD4 FBL FBP1 FBP2 FBXL16 FBXL2
FBXL6 FBXO25 FBXO3 FBXO42 FBXO44 FBXW4 FBXW5 FECH FEM1A FEZ1 FGB FGF1 FGFR1 FGFR1OP2 FGR FH FHIT FHL2 FHL3 FIBCD1 FIBP FIG4 FILIP1 FILIP1L FIP1L1
FIZ1 FKBP11 FKBP14 FKBP3 FKBP7 FLOT2 FLVCR2 FLYWCH2 FMN2 FNBP1 FOXO1 FOXO3 FOXO4 FOXP4 FRAT1 FRAT2 FRYL FSD1 FSIP1 FTO FUBP1 FUNDC1 FXN G3BP1 GABARAPL1
GABARAPL3 GABBR1 GABRA2 GABRB3 GABRG1 GAD1 GAD2 GAK GAL3ST1 GALNT12 GAPDH GARRE1 GATAD2B GATB GATD1 GBGT1 GDA GDAP1 GDAP1L1 GDI1 GDPD5 GEMIN5 GET1 GFAP GFRA2
GGT1 GGT2P GGT3P GGT5 GGTLC1 GGTLC2 GGTLC3 GIGYF2 GIT2 GK2 GLCE GLDC GLG1 GLMN GLOD4 GLRX GLT6D1 GLTP GMCL1 GMCL2 GMEB1 GMEB2 GNAL GNAS GNB2
GNB4 GNG12 GNG13 GNG4 GNPDA1 GOLT1A GPAM GPN3 GPR158 GPR75-ASB3 GRB14 GRIA3 GRIA4 GRID1 GRIPAP1 GRN GRSF1 GRTP1 GSN GSPT1 GSS GSTA1 GSTA2 GSTA3 GSTA5
GSTK1 GSTM1 GSTM2 GSTM5 GSTZ1 GTF2IRD2 GTF2IRD2B GTF3C2 GTF3C6 GUK1 GYG1 H1-2 H1-4 H1-5 H2AC18 H2AC19 H2AC20 H2AX H3-3A H3-5 H3C13 H3C14 H3C15 H3C2 HACE1
HAGH HAUS2 HAUS5 HAUS8 HBE1 HBP1 HDDC2 HEBP1 HEBP2 HECW1 HELB HERC6 HEXA HHIP HIC2 HIP1R HIPK3 HMBOX1 HMGB1 HMGN3 HMGN5 HNRNPA1 HNRNPA1L2 HNRNPA1L3 HNRNPA2B1
HNRNPA3 HNRNPH2 HNRNPK HNRNPLL HOMER1 HOMER2 HPCAL4 HPRT1 HRH3 HS6ST2 HSBP1 HSD17B4 HSD3B7 HSPA12A HSPE1 HTRA2 HUWE1 ICAM5 ICOSLG IDH3G IFRD2 IFT70A IFT70B IFT81 IGF2BP1
IGSF5 IGSF8 IK IL1RAPL2 ILK ILRUN IMMT IMPDH1 INAVA ING5 INIP INO80 INPP4A INPP5E INSR INTS3 IP6K1 IQSEC1 IRF5 IRGM IRGQ ISLR ISY1 ISY1-RAB43 ITFG1
ITGA7 ITGAV ITGB3BP ITPK1 ITSN1 JPT1 JTB KARS1 KAZN KCNAB2 KCNB1 KCND2 KCNIP3 KCNJ2 KCNN1 KCNT1 KCTD1 KCTD12 KDELR1 KDELR2 KHDRBS2 KIAA0319 KIAA1217 KIF14 KIF16B
KIF21A KIF7 KIF9 KLF13 KLHDC3 KLHDC7A KLHL20 KLHL6 KLK1 KLK6 KNOP1 KPNA1 KPNA6 KRCC1 KRT16 KRT5 KRT81 KRT83 KRT86 KYAT1 KYNU L1CAM L2HGDH LAMP2 LAMP5
LAMTOR1 LAMTOR5 LDB3 LEPROTL1 LETMD1 LGALSL LHFPL3 LHFPL4 LINGO3 LLGL1 LMBRD1 LNX2 LONRF3 LOXL3 LPAR1 LRCH4 LRFN4 LRP12 LRRC57 LRRC7 LRRTM4 LSM14A LSM4 LUZP1 LXN
LY6G6E LYNX1 LYNX1-SLURP2 LYPD6B LYPLA2 LYSMD3 LZTS1 LZTS2 LZTS3 MACF1 MAD2L1BP MADD MAF1 MAGEH1 MAGI1 MAGI2 MAIP1 MALSU1 MAN2B2 MAOB MAP1A MAP2 MAP2K2 MAP2K7 MAP4K2
MAP7D2 MAPK3 MAPK8 MAPK8IP3 MAPKAPK5 MAPRE2 MAPT MARCHF5 MARCHF7 MARCHF8 MARF1 MAU2 MAVS MBNL2 MBOAT7 MBP MCC MCEE MCEMP1 MCMBP MCPH1 MCRIP2 MDH1 MECP2 MED18
MED20 MED21 MED24 MED25 MED29 MED30 MEGF9 MELTF MEMO1 METAP1D METAP2 METTL15 METTL15P1 MFAP3 MFF MFSD2A MGAT4B MGLL MGME1 MIA2 MICOS13 MID2 MINDY1 MINDY2 MINK1
MLF1 MLF2 MLLT1 MMACHC MMADHC MMP16 MOAP1 MON2 MPC2 MPDU1 MPHOSPH6 MPI MPLKIP MPP2 MRM1 MRNIP MRPL10 MRPL34 MRPL35 MRPS27 MS4A6A MS4A6E MS4A7 MSANTD3 MSH6
MSL3 MSRB1 MT-ATP8 MT-CO1 MT-CO3 MTARC2 MTCH2 MTERF1 MTHFS MTIF3 MTMR1 MTPAP MTRFR MTX2 MUSTN1 MVD MX1 MX2 MYH10 MYH6 MYL3 MYL4 MYO1B MYO1D MYO5A
MYPOP N4BP2 NAA16 NAALAD2 NADK2 NAIP NAPG NASP NAT1 NAT2 NAXD NBEAL1 NCAN NCAPH NCDN NCKAP1 NCLN NDC80 NDRG3 NDRG4 NDUFA10 NDUFA11 NDUFA12 NDUFA7 NDUFA9
NDUFAF2 NDUFAF3 NDUFAF4 NDUFAF8 NDUFB4 NDUFB7 NDUFC1 NDUFS3 NDUFS7 NDUFV1 NDUFV2 NECAB2 NECAB3 NECAP1 NECTIN3 NEDD4 NEK1 NEK3 NEK8 NEU1 NFIX NFKBIA NFKBIZ NFYC NGB
NGEF NGRN NHSL2 NIN NIPA2 NIPAL1 NIPSNAP2 NISCH NIT1 NKAIN1 NKX6-2 NLGN2 NLGN3 NME3 NME4 NMT1 NOC2L NOLC1 NOP58 NOS1 NPAS3 NR2C2 NR2C2AP NR2E1 NR4A3
NRDE2 NRGN NRIP2 NRXN2 NSA2 NSDHL NSFL1C NSG2 NT5C NTRK2 NTS NUCB2 NUDT16 NUDT22 NUDT3 NUF2 NUFIP1 NUMA1 NUP160 NUP35 NUSAP1 NXT2 OAT OBSCN OCIAD2
ODC1 ODF2 OGA OGDH OGDHL OGFRL1 OLIG1 OLR1 OMA1 ORC1 ORC6 ORMDL1 ORMDL2 OSBP OSBPL11 OSBPL3 OSGEP OTOF OTUD1 OTUD6B OTUD7B OXA1L OXR1 OXSR1 P3H4
P4HA1 PABPC4 PABPN1 PABPN1L PACRG PACRGL PADI4 PAK1 PAK2 PAK6 PAPSS2 PAQR8 PARD6A PARD6G PATZ1 PBX1 PC PCBP3 PCBP4 PCDHB2 PCDHB5 PCDHGA8 PCDHGC5 PCGF6 PCLAF
PCLO PCM1 PCNA PCP4 PCSK1N PCYT2 PDCD11 PDCD6 PDCD6IP PDCD7 PDE10A PDE12 PDE1B PDF PDHX PDK1 PDLIM1 PDXDC1 PDXDC2P PDXK PDXP PDZD2 PDZD4 PDZD8 PEA15
PEF1 PELO PEX11A PFDN6 PFKL PFN1 PGAM2 PGD PGGHG PGK1 PGP PHACTR4 PHF1 PHF11 PHIP PHYHIP PHYHIPL PI4K2A PICK1 PIEZO1 PIGB PIGN PIK3CA PIK3R5 PIN1
PINX1 PIP5K1C PITPNB PKIA PLAU PLBD2 PLCB1 PLCG2 PLCL1 PLEKHA1 PLEKHA3 PLEKHA7 PLEKHB2 PLEKHG2 PLEKHJ1 PLP1 PLPP2 PLS3 PMEPA1 PMPCA PMPCB PNP POC5 POLD3 POLD4
POLE3 POLG2 POLI POLK POLM POLR1C POLR1D POLR3H POLR3K POMGNT1 POMGNT2 PON1 PON2 POU3F3 PPBP PPFIA1 PPFIA2 PPID PPM1A PPP1CA PPP1CC PPP1R13B PPP1R14A PPP1R16A PPP1R17
PPP1R1A PPP1R2 PPP1R2B PPP1R2P1 PPP1R7 PPP1R9A PPP2R2A PPP2R2C PPP2R2D PPP2R5D PPP3CA PPP6C PPP6R1 PPP6R2 PRADC1 PRDX1 PRDX3 PRDX4 PRICKLE2 PRKN PRMT1 PRMT9 PRORP PRPF6 PRPS1L1
PRR14L PRR15 PRR5 PRRC2C PRSS23 PRXL2C PSMB1 PSMC5 PSMD7 PSME1 PSME3 PSMG1 PSPH PTBP3 PTDSS2 PTGFRN PTN PTPMT1 PTPN5 PTPRD PTPRF PTPRN PTPRN2 PTS PTTG1
PTTG2 PTTG3P PUM1 PURB PUS3 PUS7 PYGL RAB11A RAB11FIP5 RAB18 RAB26 RAB30 RAB33A RAB36 RAB3GAP1 RAB5B RAB5IF RAB8A RAB9A RAB9B RABEP1 RABEPK RABIF RAC3 RAD1
RAD18 RAD51C RAD9A RALGAPB RAMP1 RANBP10 RANBP3 RANGAP1 RAP1A RAP2B RAP2C RARRES2 RASAL1 RASD2 RASGRP2 RB1CC1 RBBP9 RBFOX2 RBM10 RBM14 RBM14-RBM4 RBMS1 RBMX RBMXL2 RBX1
RCL1 RECK RELCH RELL2 RFXANK RGCC RGS1 RGS3 RHBDF2 RHOBTB1 RHOH RHOJ RHOT1 RIC1 RIC8A RIMS1 RITA1 RLIM RMDN1 RMDN3 RMI1 RNASE4 RNF111 RNF114 RNF115
RNF214 RNFT1 ROPN1L RPA1 RPH3A RPL10L RPL13 RPL13A RPL23 RPL3 RPL30 RPL31 RPL37A RPL37AP8 RPL5 RPL6 RPL8 RPL9 RPN2 RPP40 RPS10 RPS16 RPS5 RRAGA RRAGD
RRP15 RSL1D1 RSL24D1 RTCA RTL8A RTL8B RTL8C RTN4 RTN4RL1 RTP4 RTRAF RUSF1 RWDD2A RWDD2B RWDD4 RYR2 RYR3 S100A10 S100A14 S100B S1PR3 SAA1 SAA2 SAA3P SACK1D
SACS SAMD8 SAMM50 SBF1 SCAMP3 SCD SCOC SCRN3 SCUBE3 SCYL2 SDC3 SDE2 SDHB SEC13 SEC23A SEC31A SEC61G SEH1L SEL1L SEMA4A SENP8 SEPHS1 SERINC3 SERPINA3 SERPINB1
SERPINB3 SERPINB4 SERPINC1 SERPINE2 SETBP1 SETD6 SETD7 SEZ6 SF1 SF3B2 SFPQ SFXN1 SFXN3 SFXN5 SGK1 SGMS2 SGPL1 SH2B1 SH3BP1 SH3BP5 SH3GL3 SH3PXD2A SH3RF1 SHANK3 SHISA4
SHISA5 SHISA7 SIDT1 SIGLEC14 SIGLEC5 SIN3B SIRPA SIRPB1 SIRPG SIRT2 SLC10A4 SLC17A2 SLC17A6 SLC17A8 SLC19A2 SLC1A2 SLC22A4 SLC22A5 SLC24A2 SLC25A10 SLC25A14 SLC25A3 SLC25A4 SLC25A46 SLC25A51
SLC25A52 SLC2A5 SLC30A3 SLC30A5 SLC35A2 SLC35B3 SLC40A1 SLC4A10 SLC4A4 SLC5A7 SLC61A1 SLC6A3 SLC6A7 SLC7A3 SLC7A7 SLC8A2 SLCO1A2 SLFN12 SLFN12L SLIRP SLURP2 SMAD9 SMAGP SMAP2 SMARCA4
SMARCB1 SMARCC1 SMC3 SMG9 SMIM1 SMIM20 SMPD2 SMPDL3B SMPX SMS SMUG1 SNAP91 SNAPC2 SNAPC3 SNCAIP SNCB SNPH SNRNP40 SNRNP48 SNRPA1 SNRPD3 SNRPG SNRPGP15 SNX12 SNX24
SNX4 SNX6 SOCS4 SOCS7 SON SOS2 SPAG6 SPAG9 SPART SPAST SPATC1L SPEF1 SPEG SPG21 SPNS1 SPOCK1 SPOUT1 SPPL3 SPTAN1 SPTBN2 SPTBN5 SQOR SRA1 SRD5A3 SREBF1
SRF SRFBP1 SRM SRP19 SRRT SRSF10 SSBP1 SSNA1 ST13 ST13P4 ST13P5 ST3GAL5 ST6GALNAC3 ST6GALNAC4 ST7 ST7L STAG1 STAM STARD3NL STARD7 STAU2 STIM2 STK24 STK32B STK32C
STK4 STOML2 STOX2 STRN STRN3 STX1A STX4 STX8 STXBP2 STXBP3 STXBP5 SUCLG2 SUFU SUOX SUPT6H SUV39H2 SV2A SYN2 SYNGAP1 SYNGR3 SYNJ2 SYNPO SYNPO2 SYT10 SYT11
SYT17 SYT9 SYVN1 TACC3 TACR1 TAF4B TAF7 TALDO1 TAOK1 TAP2 TAPT1 TARDBP TAS2R4 TBC1D10B TBC1D15 TBC1D25 TBC1D31 TBC1D8 TBC1D9 TBCEL TCAIM TCEAL1 TCF12 TCF25 TCHP
TCTN3 TDP2 TEKT1 TENT4B TESK2 TFAP2C TFRC TGFBR1 TGFBR2 THAP11 THEM4 THRA THTPA THUMPD2 TIA1 TIMELESS TIMM44 TIMM50 TIMM8B TIPRL TLCD1 TLCD3B TLE5 TLR2 TLR6
TLR7 TLR8 TMCC2 TMCO1 TMED10 TMED7 TMED7-TICAM2 TMEM11 TMEM120A TMEM121B TMEM128 TMEM130 TMEM135 TMEM150A TMEM163 TMEM176A TMEM179B TMEM208 TMEM214 TMEM254 TMEM256 TMEM38A TMEM41B TMEM47 TMEM50A
TMEM98 TMEM9B TMF1 TMPO TNFSF9 TNNC2 TNNI1 TNPO3 TNRC6C TOB2 TOM1 TOM1L2 TOR1AIP2 TPD52L2 TPGS2 TPH2 TPM1 TPRA1 TPRG1L TRAP1 TRAPPC13 TRAPPC2 TRIL TRIM11 TRIM23
TRIM39 TRIM9 TRMT44 TRMT61A TRNT1 TRO TRPC5 TSC1 TSC22D1 TSC22D3 TSG101 TSKU TSLIG1 TSPAN18 TSPAN2 TSPAN31 TSPYL4 TTC21B TTC3 TTC32 TTC38 TTPA TTYH3 TUBB TUBB3
TUBB4A TULP1 TULP3 TVP23B TVP23C TVP23C-CDRT4 TWF2 TWSG1 TXLNG TXN2 TXNDC17 TXNRD1 TYMS UBA6 UBE2B UBE2D1 UBE2D3 UBE2E2 UBE2I UBE2J1 UBE2L3 UBE2L5 UBE2L6 UBE2R2 UBE2T
UBQLN2 UBXN6 UCHL5 UEVLD UFC1 ULK3 UQCC1 UQCRC1 UQCRQ USP11 USP16 USP18 USP21 USP41P USP46 USP47 UTP15 UTP23 UTP3 VAMP5 VAPA VAT1 VAT1L VCPKMT VDAC2
VGF VPS13A VPS13C VPS25 VPS26A VPS51 VRK1 VSNL1 VSTM2B VTA1 VTI1A VWA5A WASF3 WDR33 WDR37 WDR5 WDR53 WDR54 WDR75 WDR81 WDR82 WIPF3 WRAP73 WRN WSB1
WWP1 WWTR1 XAF1 XPNPEP1 XYLB YAE1 YAP1 YARS1 YDJC YIF1A YIPF2 YIPF3 YKT6 YLPM1 YPEL1 YRDC ZBTB32 ZBTB43 ZC3H7B ZCCHC12 ZCCHC17 ZCCHC18 ZDHHC17 ZDHHC6 ZDHHC7
ZFAND2A ZFAND6 ZMYND10 ZNF143 ZNF185 ZNF207 ZNF236 ZNF280D ZNF316 ZNF319 ZNF334 ZNF346 ZNF414 ZNF580 ZNF593 ZNF608 ZNF654 ZNF655 ZNHIT3 ZSWIM9

Set: Differentially Expressed Soluble Proteins In Striatum Of 8 Wk R6/2 Mice PXD004973
